Organism: Homo sapiens
Source: Enrichr library LINCS L1000 Chem Pert
Set type: genes differentially expressed after treatment with a drug or compound
Resource: https://clue.io/

Up-regulated or higher (142):
- FKBP1B (FKBP prolyl isomerase 1B)
- CACNA2D2 (calcium voltage-gated channel auxiliary subunit alpha2delta 2)
- TMEM47 (transmembrane protein 47)
- FLRT3 (fibronectin leucine rich transmembrane protein 3)
- CEMIP2 (cell migration inducing hyaluronidase 2)
- ATP2B1 (ATPase plasma membrane Ca2+ transporting 1)
- LDOC1 (LDOC1 regulator of NFKB signaling)
- SCGB1A1 (secretoglobin family 1A member 1)
- TBX3 (T-box transcription factor 3)
- ALDH2 (aldehyde dehydrogenase 2 family member)
- ETV5 (ETS variant transcription factor 5)
- RNASE6 (ribonuclease A family member 6)
- LXN (latexin)
- SLC2A1 (solute carrier family 2 member 1)
- MEF2C (myocyte enhancer factor 2C)
- LGMN (legumain)
- SFTPC (surfactant protein C)
- SYNGR2 (synaptogyrin 2)
- CD9 (CD9 molecule)
- GPX2 (glutathione peroxidase 2)
- CADM1 (cell adhesion molecule 1)
- FGG (fibrinogen gamma chain)
- MKNK2 (MAPK interacting serine/threonine kinase 2)
- DEPP1 (DEPP autophagy regulator 1)
- SLC24A3 (solute carrier family 24 member 3)
- NQO1 (NAD(P)H quinone dehydrogenase 1)
- GPX1 (glutathione peroxidase 1)
- STAT1 (signal transducer and activator of transcription 1)
- FGB (fibrinogen beta chain)
- MARCHF2 (membrane associated ring-CH-type finger 2)
- SLC34A2 (solute carrier family 34 member 2)
- DCN (decorin)
- CYP4B1 (cytochrome P450 family 4 subfamily B member 1)
- SPTSSA (serine palmitoyltransferase small subunit A)
- CCDC85B (coiled-coil domain containing 85B)
- ADGRG2 (adhesion G protein-coupled receptor G2)
- NDNF (neuron derived neurotrophic factor)
- FBXO2 (F-box protein 2)
- TUBB2B (tubulin beta 2B class IIb)
- ADIRF (adipogenesis regulatory factor)
- PSAP (prosaposin)
- LIMCH1 (LIM and calponin homology domains 1)
- CYFIP2 (cytoplasmic FMR1 interacting protein 2)
- GLRX (glutaredoxin)
- BNIP3L (BCL2 interacting protein 3 like)
- EFNB2 (ephrin B2)
- ASCL1 (achaete-scute family bHLH transcription factor 1)
- TFF3 (trefoil factor 3)
- SFTPD (surfactant protein D)
- TSPAN13 (tetraspanin 13)
- PEG10 (paternally expressed 10)
- PSIP1 (PC4 and SRSF1 interacting protein 1)
- PTGDS (prostaglandin D2 synthase)
- BEX1 (brain expressed X-linked 1)
- CRIP1 (cysteine rich protein 1)
- ABCA3 (ATP binding cassette subfamily A member 3)
- FBXO21 (F-box protein 21)
- CD55 (CD55 molecule (Cromer blood group))
- GJA1 (gap junction protein alpha 1)
- POR (cytochrome p450 oxidoreductase)
- ALDOC (aldolase, fructose-bisphosphate C)
- FGA (fibrinogen alpha chain)
- CCNG2 (cyclin G2)
- H2AC6 (H2A clustered histone 6)
- SFTPB (surfactant protein B)
- H1-2 (H1.2 linker histone, cluster member)
- PCDH17 (protocadherin 17)
- BAMBI (BMP and activin membrane bound inhibitor)
- ELOB (elongin B)
- ISG15 (ISG15 ubiquitin like modifier)
- OSBPL10 (oxysterol binding protein like 10)
- FAM50A (family with sequence similarity 50 member A)
- SELENOP (selenoprotein P)
- DUSP4 (dual specificity phosphatase 4)
- NEBL (nebulette)
- SFTPA2 (surfactant protein A2)
- CXADR (CXADR cell adhesion molecule)
- HLA-E (major histocompatibility complex, class I, E)
- NXN (nucleoredoxin)
- G6PD (glucose-6-phosphate dehydrogenase)
- WIPI1 (WD repeat domain, phosphoinositide interacting 1)
- PLEKHB1 (pleckstrin homology domain containing B1)
- FABP4 (fatty acid binding protein 4)
- ID1 (inhibitor of DNA binding 1)
- C4BPA (complement component 4 binding protein alpha)
- HLA-DQA1 (major histocompatibility complex, class II, DQ alpha 1)
- IFI27 (interferon alpha inducible protein 27)
- TM7SF2 (transmembrane 7 superfamily member 2)
- SLC1A1 (solute carrier family 1 member 1)
- PBXIP1 (PBX homeobox interacting protein 1)
- TUBA1A (tubulin alpha 1a)
- H2BC12 (H2B clustered histone 12)
- LAMP3 (lysosome associated membrane protein 3)
- CLDN18 (claudin 18)
- FYN (FYN proto-oncogene, Src family tyrosine kinase)
- TUBB2A (tubulin beta 2A class IIa)
- AKR7A2 (aldo-keto reductase family 7 member A2)
- KRT19 (keratin 19)
- INSR (insulin receptor)
- MYO6 (myosin VI)
- KIF2C (kinesin family member 2C)
- DDX3Y (DEAD-box helicase 3 Y-linked)
- ZSCAN18 (zinc finger and SCAN domain containing 18)
- TENT5A (terminal nucleotidyltransferase 5A)
- ID2 (inhibitor of DNA binding 2)
- MAPT (microtubule associated protein tau)
- BTG1 (BTG anti-proliferation factor 1)
- SC5D (sterol-C5-desaturase)
- CPE (carboxypeptidase E)
- TCF4 (transcription factor 4)
- DNAJC6 (DnaJ heat shock protein family (Hsp40) member C6)
- RPS4Y1 (ribosomal protein S4 Y-linked 1)
- MS4A1 (membrane spanning 4-domains A1)
- PRAF2 (PRA1 domain family member 2)
- EEF1A2 (eukaryotic translation elongation factor 1 alpha 2)
- AGT (angiotensinogen)
- SQSTM1 (sequestosome 1)
- RASSF2 (Ras association domain family member 2)
- MAGED1 (MAGE family member D1)
- CIRBP (cold inducible RNA binding protein)
- LRPAP1 (LDL receptor related protein associated protein 1)
- IFI6 (interferon alpha inducible protein 6)
- LAGE3 (L antigen family member 3)
- ASMTL (acetylserotonin O-methyltransferase like)
- EPHX1 (epoxide hydrolase 1)
- SCAND1 (SCAN domain containing 1)
- KDM3A (lysine demethylase 3A)
- EZR (ezrin)
- MOXD1 (monooxygenase DBH like 1)
- GDI1 (GDP dissociation inhibitor 1)
- WFS1 (wolframin ER transmembrane glycoprotein)
- FOLR1 (folate receptor alpha)
- RAPGEF2 (Rap guanine nucleotide exchange factor 2)
- NDRG4 (NDRG family member 4)
- COX7A1 (cytochrome c oxidase subunit 7A1)
- PCCB (propionyl-CoA carboxylase subunit beta)
- STXBP1 (syntaxin binding protein 1)
- SPINT2 (serine peptidase inhibitor, Kunitz type 2)
- SCNN1A (sodium channel epithelial 1 subunit alpha)
- GSTM3 (glutathione S-transferase mu 3)
- NEU1 (neuraminidase 1)
- P4HTM (prolyl 4-hydroxylase, transmembrane)

Down-regulated or lower (81):
ALDH1A3, ANP32B, ANPEP, ANXA1, ATF1, CAPN2, CCL20, CCNA2, CD44, CD69, CDC25A, CDKN2C, COL4A2, CRYBG1, CXCL1, CXCL14, CXCL3, CXCL8, CYCS, DBF4, DDX39A, EIF5A, ENO1, FEN1, FGFBP1,
FOSL1, GALNT12, GBP1, GINS1, GLIPR1, HDGF, HMGA1, HMGA2, IARS1, IFNG, IFRD2, IL1A, IL1B, INHBA, JADE2, KRT5, LMNB1, LY6D, MCM10, MLLT11, MTHFD1, MYBL2, MYH11, NIBAN1, NMI,
NOP16, NUP62, PHLDA1, PI3, PLAC8, PLSCR1, PLXNA2, PSMB8, RAD23B, RAD51, RFC4, RPS11, RRS1, S100A2, SERPINB2, SET, SLC1A3, SLC39A8, SLC43A3, SMAGP, SMC2, SPRY2, SUV39H1, TIPIN, TRIM14,
TRIP13, TRIP6, TSPAN4, TXN, ZDHHC6, ZNF232

Gene set: LJP006 MCF10A 24H-BI-2536-3.33
